Gene set: 1K27 Nhej Antagonizing Fancd2 GSE98768 4
Species: Homo sapiens
Database: Enrichr library RNAseq Automatic GEO Signatures Human
Study: GSE98768
Set type: genes differentially expressed between conditions of a GEO RNA-seq study

Up-regulated or higher (250):
A2M, AC013461.1, ACTG2, ADAM12, ADAM23, ADAM9, ADGRG6, AFAP1, AKAP12, AKR1B1, AKR1C1, AKR1C2, ANGPT1, ANGPTL2, ANLN, APOL1, APOL3, APOL6, ARHGAP29, ARMCX2, ARRDC4, ARSJ, ATP13A3, ATP2B1, AZIN1,
B4GALT5, BAMBI, BCAR3, BDKRB1, BDKRB2, BIRC2, BIRC3, BST2, BTN3A3, C3, CACNA2D1, CCL5, CCN3, CCND1, CD36, CDCP1, CDH6, CDK6, CFH, CHRM2, CKAP2L, CLDN1, CLU, CMPK2, CPED1,
CRYBG1, CSF3, CTSS, CUL5, CXCL1, CXCL10, CXCL5, CXCL6, CXCL8, CYLD, DCBLD1, DCBLD2, DCHS1, DDIT4L, DDX60, DDX60L, DEPDC1, DNAJB9, DNAJC3, DPYSL3, DST, DUSP4, DYNLT3, E2F7, EDEM3,
EGLN1, EPB41L3, EPHB2, EREG, ETV1, FBN2, FGF2, FGF5, FGF7, FOXF1, G0S2, GALNT1, GBP2, GBP3, GBP4, GDF15, GPNMB, GPRC5B, HERC5, HHEX, HK2, HLA-B, HMGA2, HS2ST1, HYCC1,
ICAM1, IFIH1, IFIT2, IGF2, IGFBP5, IL1B, IL1R1, IL6, IRAK2, ISG20, ITGA2, JADE2, JAM2, KCNE4, KIF14, KRT7, LAMA4, LAMB3, LCP1, LGALS3BP, LGALS9, LHX9, LIF, LNPEP, LNPK,
LOXL4, LRP12, LRRN3, LTBP1, MAN1A1, MCAM, MET, MGARP, MLLT11, MMP1, MSC, MYBL1, MYEF2, NAB1, NAMPT, NCEH1, NCOA7, NDC1, NDN, NEDD4L, NEMP1, NEO1, NFE2L3, NFIB, NFKBIZ,
NOTCH2, NR2F2, NT5E, NTN4, OAS1, OAS3, OASL, OGFRL1, P3H2, PAG1, PALM2AKAP2, PAPPA, PARP14, PCDH10, PCDHGA12, PCDHGB4, PKIA, PLA2G4A, PLAU, PLOD2, PMAIP1, PODXL, POU2F2, PPL, PRKD3,
PRNP, PRRX1, PRXL2A, PTCHD4, PTGS2, PTPRN, RAB27B, RACGAP1, RARB, RASGRF2, RECQL, RGMB, RGS4, RGS5, RIGI, RIPOR3, RNF114, RNF213, RRM2B, RSAD2, S1PR3, SAMD9, SAMD9L, SBSPON, SCN9A,
SEMA3A, SEMA3D, SFRP1, SH2B3, SH3GL2, SLAIN2, SLC12A7, SLC15A3, SLC16A2, SLC20A1, SLC38A2, SLC39A8, SLC5A3, SLCO4A1, SLFN12, SMURF2, SNPH, SOWAHC, SPCS3, SPECC1, SPOCK1, SSX2IP, STC1, SUSD5, SYNPO2,
TES, TFPI2, TFRC, TGFBI, TLR4, TM4SF1, TMEM140, TMEM158, TMEM200A, TMTC1, TMTC3, TNFAIP3, TNFRSF21, TNFSF10, TPBG, TPST1, TRIM55, TRO, TRPA1, TXNIP, UBASH3B, VEGFC, ZBTB38, ZIC1, ZNFX1

Down-regulated or lower (250):
NACA, RPL13A, RSPO4, RPL18, MYL5, TAX1BP3, S100A13, SHROOM3, RPL7A, ANXA2, COX7A1, RTN2, TINAGL1, RPL7, RPL22, KCNJ8, VPS51, RPS5, LMOD1, PCED1B, MVK, TNS2, ELOB, PCOLCE, LMCD1,
PPME1, RPLP0, HSD17B14, SRC, SYPL2, CAVIN3, ATP2A3, ABCC9, JCHAIN, RPS7, DHCR24, GCAT, RPS15, RPL34, TPM2, SNTA1, SAA2, BLOC1S1, TMEM119, NUDT18, AC012314.2, HMOX1, GPX4, RPS20, TIMP1,
ISLR, RPS4Y1, PDGFA, MRPL23, COX6B1, ADIRF, RPL10, NUPR1, SLC7A5, PTH1R, TRPV2, RPS2, RPL24, TOP1MT, LIMS2, UBXN1, ADRA1D, RPL11, RPL12, RPS8, FAU, SCRN2, HDAC5, EIF3G, TBX4,
FDPS, EPHB3, DMKN, PCBP3, CBS, FUOM, C1QTNF5, SERPINB7, ZNF598, ZFAND5, PRDX5, UNC5B, EPHB6, DHCR7, DDIT4, CTSH, CLIP3, MXRA8, RPS4X, ABHD14B, COL16A1, GHDC, PHGDH, SSC5D, C8orf58,
INSIG1, RPL5, PRKAR1B, RPS16, RPS14, HOXA9, RPL26, KRT81, PCK2, IFI27L2, MVD, SAA1, SSR4, SLC25A1, RFXANK, ADAMTS7, CROCC, PDLIM1, PYCR1, RPL8, ELFN1, WDR13, ALKBH7, RPL28, MMAB,
GPC6, S100A4, RFLNB, SLC1A5, AC012314.5, PEAR1, MMP11, RAB34, CPZ, EIF3F, TGFB1I1, VPS28, DCLK2, CRIP1, PHYHD1, SERF2, NHERF1, VSIR, GRID1, TWF2, PGLS, PLCD3, NOP53, UCP2, MICAL1,
HOXC10, TBCB, IDH2, C17orf107, RPL6, ALDOC, IRX5, AC012314.4, RPL10A, NES, RPS23, EIF3K, MYL6, NTF3, NT5C, RPLP1, RPS9, CRISPLD2, RUNX3, CHST15, SERINC2, IGFBP6, SLC3A2, CNN2, AC012314.3,
PRR5, CSDC2, RPL9P8, COLEC12, RFLNA, BOK, CCDC188, MTLN, RPL3, RPL36, OPLAH, AC012314.1, KRT19, SELENOP, CMTM3, POLR2L, EEF1D, SHMT2, ARHGEF4, RPL13, KRT34, RACK1, EIF4EBP1, PFDN5, APLP2,
RHOD, EEF1G, RPS19, RPL14, COL27A1, BGN, MATN2, RPL18A, CIRBP, SLC25A6, ATP5MC2, MFAP5, ATF4, COL1A1, RPS21, AC012314.6, F10, MAF, IRX2-DT, EFHD1, MAP1LC3A, TNNT1, RPL23, MARK1, CREB3L1,
SRA1, RP9P, SARS1, SLC38A5, RPS17, ACAT2, RPS3, THY1, ISYNA1, NT5DC2, GFUS, LDOC1, QARS, HTRA1, RUNX1, LGALS1, WFDC1, C12orf57, BACC1, NHERF2, LTBP4, ATXN7L2, JDP2, LRRC75A, TMEM204
